Organism: Homo sapiens
Source: Enrichr library LINCS L1000 Chem Pert
Set type: genes differentially expressed after treatment with a drug or compound
Resource: https://clue.io/

Up-regulated or higher (40):
- AIMP2 (aminoacyl tRNA synthetase complex interacting multifunctional protein 2)
- CNTN1 (contactin 1)
- MCOLN1 (mucolipin TRP cation channel 1)
- CYP2J2 (cytochrome P450 family 2 subfamily J member 2)
- TPM1 (tropomyosin 1)
- MELK (maternal embryonic leucine zipper kinase)
- BAHD1 (bromo adjacent homology domain containing 1)
- GADD45A (growth arrest and DNA damage inducible alpha)
- CCDC144A (coiled-coil domain containing 144A)
- MACF1 (microtubule actin crosslinking factor 1)
- DECR2 (2,4-dienoyl-CoA reductase 2)
- C5 (complement C5)
- CDHR1 (cadherin related family member 1)
- EIF3M (eukaryotic translation initiation factor 3 subunit M)
- SLC52A1 (solute carrier family 52 member 1)
- STIMATE (STIM activating enhancer)
- NREP (neuronal regeneration related protein)
- RPA2 (replication protein A2)
- HERC6 (HECT and RLD domain containing E3 ubiquitin protein ligase family member 6)
- ABHD2 (abhydrolase domain containing 2, acylglycerol lipase)
- HSPH1 (heat shock protein family H (Hsp110) member 1)
- ATP11B (ATPase phospholipid transporting 11B (putative))
- EPN2 (epsin 2)
- AHSA1 (activator of HSP90 ATPase activity 1)
- PLS1 (plastin 1)
- AMZ2 (archaelysin family metallopeptidase 2)
- GRM4 (glutamate metabotropic receptor 4)
- CHMP1B (charged multivesicular body protein 1B)
- COLGALT2 (collagen beta(1-O)galactosyltransferase 2)
- CD40 (CD40 molecule)
- IGHM (immunoglobulin heavy constant mu)
- ADAM10 (ADAM metallopeptidase domain 10)
- EML3 (EMAP like 3)
- DICER1 (dicer 1, ribonuclease III)
- PTK2B (protein tyrosine kinase 2 beta)
- APEH (acylaminoacyl-peptide hydrolase)
- HBB (hemoglobin subunit beta)
- RITA1 (RBPJ interacting and tubulin associated 1)
- CLDN7 (claudin 7)
- ZC3H7B (zinc finger CCCH-type containing 7B)

Down-regulated or lower (18):
- CYP4A11 (cytochrome P450 family 4 subfamily A member 11)
- COPS7B (COP9 signalosome subunit 7B)
- HUNK (hormonally up-regulated Neu-associated kinase)
- SYNRG (synergin gamma)
- HUS1 (HUS1 checkpoint clamp component)
- ZNF783 (zinc finger protein 783)
- LEPR (leptin receptor)
- IL27RA (interleukin 27 receptor subunit alpha)
- NR4A3 (nuclear receptor subfamily 4 group A member 3)
- COPZ1 (coat protein complex I subunit zeta 1)
- AHCYL2 (adenosylhomocysteinase like 2)
- CCHCR1 (coiled-coil alpha-helical rod protein 1)
- AQP1 (aquaporin 1 (Colton blood group))
- ZNHIT2 (zinc finger HIT-type containing 2)
- ADAMTS7 (ADAM metallopeptidase with thrombospondin type 1 motif 7)
- GCLC (glutamate-cysteine ligase catalytic subunit)
- FFAR2 (free fatty acid receptor 2)
- DPT (dermatopontin)

Gene list: CPC012 MCF7 6H-geldanamycin-10.0
